# Tachycardia C0039231 rat GSE7999 sample 244

Organism: Rattus norvegicus
Source: Enrichr library Disease Perturbations from GEO
Set type: genes differentially expressed in disease samples or models against controls
Resource: http://www.ncbi.nlm.nih.gov/geo/

Up-regulated or higher (392):
Ndufa10, Ctsl, Ctsa, Rpl8, Prnp, Tmsb4x, LOC363715, Rpl23a, Slc38a2, Hprt1, Ctsh, S100a11, Arpc5, Ppp1r14b, Rbbp4l1, Rtn4, Plpp3, Surf4, Sdf4, Nrap, Sae1, Rpl22l1, Ctss, Rps27, Lum,
Rpl27a, Lbh, Slc27a1, H2az1, Rps10, RT1-A3, Cd63, Txnip, Plp2, Gyg1, Rps3a, Pdzrn3, Fbn1, Vim, Lcp1, Hspb1, Penk, Tspo, RT1-Bb, Rps15, Rps23, Ptges3, Sec24d, Fau, LOC100910776,
Rpl19, Anxa2, Rpn1, Fcer1g, Col1a1, Morf4l1, Eif3m, Tubb5, Ckmt2, Slc39a1, Sparc, P4hb, Vopp1, B2m, Wdr1, Slc16a1, Crip1, Klhl41, Nucleolin, Ifitm3, Ndufa7, Ltap1, Glrx5, Rpl13a, Unc93b1,
Ostc, Spp1, Fabp5, Capns1, Bltp2, Fn1, Gsn, Fbl, Rps5, Anxa5, Rpl14, Rrad, Hsp90aa1, Rpl11, Rhoa, Rps7, Lmod2, Mrfap1, Ndfip1, Bst2, Eif3f, Mgp, Atxn10, Plec, Rnh1,
Fus, Stat4, Pdia6, Acot9, Rpl24, Ifi27, Rps20, Hnrnpa3, Gpx3, Myl6, Rpl6, Tgm2, Trim54, Dysf, Tspyl1, Rps29, Kcmf1, Flnc, Ppp1ca, Csrp3, Rpl23, Hnrnpk, Msn, Axl, Pdia3,
S100a4, Rps14, Mtch1, Lgals3, Styxl2, Kank1, Mfge8, Actb, RT1-Da, Scn1b, Xdh, Tuba4a, Ap2m1, Ndufa5, Rbm3, Rpl12, Hopx, Plxnb2, Pabpc1, Usp10, Akip1, Rps15a, Cfh, Btf3, Fem1a,
Cfl1, Ly6e, Rpl7a, Rps4x, Pfkp, Gda, Habp4, Rpl22, Rpl26, Plin3, Eno1, Rpl21, Cct3, Eif2a, Prss23, Ssr4, Col5a2, Rps27a, Map2k3, Ccdc80, Cct4, Rpl36a, Ppp1cb, Atp5mg, Ipo7,
Esd, Ankrd1, Ccdc141, Ktn1, Klhl7, Postn, Lyz2, Tubb2a, C17h6orf62-ps1, Aspn, Cul4a, Apoe, Cst3, Slmap, Asb2, Fcgr2al1, Tagln2, Rbbp7, Kpna2, Rpl9, Cdh2, Map1lc3a, Rpl27, Cyc1, Rplp0,
Npm1, Rpl38, Klhl9, Calu, LOC100360507, Ctsb, Morf4l2, Eif5a, Sorbs2, Rps6, Sgcg, Mustn1, RT1-CE15, Rps17, Nppa, Rpl29, G0s2, Zeb1, Hnrnpu, Tsc22d1, Slc25a5, Lypla1, Ifi30, Ifit2, Sec61g,
Serpinh1, Rps26, Rnf115, Dpt, Cd59b, Myh7, Gramd2b, Pdgfra, Btg1, Ppia, Clptm1l, Eef1g, Ran, Rpl32, Rpl5, Eef1d, Cct5, Calr, Rpl36al1, LOC100912727, Gbe1, Rps12, Rpl30, Srp14, Rab21,
Ccn2, Ftl1, Nckap1, Irf7, Serinc1, Tsc22d3, Ifi27l2a, Rack1, Rpl15, Dab2, Lgmn, Rpl31, Rpl3l, Rpl3, Hnrnpab, Prdx5, Fhl1, Hspb8, Rps8, Hmgn1, Gpnmb, Rpl4, Actg1, Naca, Hnrnpa0,
Plin4, Ppp1cc, Reg3b, Rpl17, LOC688090, Rps3, Hsp90b1, Nme2, Rpl28, Nppb, Eef1a1l2, Copa, Ctnna1, Eif3e, Acta1, Ppib, Hspe1, Psmb9, Col1a2, Psap, Rplp1, C1s, Myl12a, LOC100360491, Rps2,
Anp32a, Rhobtb1, Pgam1, RT1-CE12, Akr1a1, Pkp2, Rpsa, Col3a1, Ube2e3, Tgfbi, S100a6, Cd151, Rps2-ps42, Pfn1, Ctsd, Xirp1, Eef1b2, Des, Ilk, Rps19, Timp1, Ddx5, Lamp2, Sptan1, S100a10,
Casq1, Mfap4, Kpna4, Dynll1, Cyfip1, Lrrc10, Cd74, Rcan1, Cavin3, Tcp1, Pdk4, Rpl34, Rps9, Ap3d1, Rpl18, Psma6, Cavin2, Itgb1, Clic1, Rpl10, Fhod3, Rps28, Ubc, Macf1, Ccng1,
Glrx3, Tceal9, Serbp1, Fam120a, Mrpl43, Psmd2, Cpe, Gpc1, Vcp, Clu, Tmem258, Rpl10a, Hspa5, Dpysl2, Sec61b, Hspb7, Anp32e, Ndufa11, Myl4, Lmcd1, Lgals1, Rps18, Rps25, Rpl37, Rpl18a,
Aprt, Arpc3, Mapkapk2, Rpl35, Fbln2, Eef1a1, Rps21, Grn, Rps24, Eef2, Rps16, Tuba1c, Psmb4, LOC100365106, Ywhag, Actr2, Ivns1abp

Down-regulated or lower (208):
Hibadh, Itm2b, Atp5f1b, Cox6c, Acadl, Fth1, Aldh6a1, mt-Co2, Higd1a, Tnnc1, Tnnt2, Adk, Prdx1, Hipk2, Tuba8, Uqcrq, Cox4i1, Atad1, Sdhb, mt-Nd1, Pcsk6, Cryab, Hadhb, Abca8a, Aco2,
Acox1, Cpt2, Tpm1, Cox6a2, Akr1c8, Hbbl1, Cs, Crip2, Uqcrb, mt-Cytb, Pdha1, Coa5, Lrrc39, LOC257642, Gapdh, Chchd10, Atp5pd, Pgam2, Pygm, Oxct1, Ckm, Slc25a20, Cd164, Myl3, Ndufb1,
Pcca, Scn4b, Mrpl42, Mdh2, Pole4, Atp5me, Hsd17b10, mt-Co1, Ndrg2, Hrc, Acss1, Sdhc, Nudt4, Mat2b, Tspan12, Ndufb5, Myl2, Atp5f1e, Hjv, Suclg2, Rasgrp3, Lims2, Chchd3, Decr1, Ndufv2,
Tmx2, Mylk3, Rab3b, Asph, Ndufa12, Tcap, Etfdh, Tfrc, Ogdh, Eef1a2, Hadh, mt-Nd3, Kif1c, Got1, Nqo2, Ndufs1, Art3, Snx3, Pink1, Ghitm, Uqcrc1, Nnt, Trim35, Aldoa, Rab28,
Ndufb3, Ucp2, Hba-a3, Idh2, Acot13, Ndufb7, Uqcrc2, Coxfa4, Sdhd, Cd36, Atp1a2, Sod1, Hbb-b1, Atp5f1c, Lpl, Pfkm, Pln, Cox7c, Hsdl2, Sdha, Ndufc1, Ndufa1, Ybx1, Ivd, Vdac2,
Gypc, Doc2g, Ndufs2, Egln3, Pgm5, Atp5mc2, Fabp4, Hspb6, Idh3b, HBA1, Cat, Prkaa2, Clic2, Crat, Dsp, Tob1, Tnni3k, Tnni3, Igfbp7, Fabp3, Eci2, Dnaja4, Fh, Dtna, Spink8,
Auh, Slc25a11, Calm2, Cox7a2, Mb, Vegfb, Cycs, Bola3, Fndc5, Rpl37a-ps12, Sh3kbp1, Acsf2, Uqcr11, Tmem126a, Acads, Nr1d1, Ndufb11, Atp5mc3, Isoc2b, Myh6, Gpx1, Apoo, Epdr1, Slc25a3, Depp1,
LOC678880, Myoz2, Zfand6, Pygb, Pabpc4, Scp2, Bhlhe41, Ldhb, Kcnip2, Slc25a4, Ociad1, mt-Nd2, Pxmp2, Ugp2, Vdac1, Rcan2, Ech1, Etfa, Atp5mf, Acadm, Chpt1, Schip1, Kgd4, Ano10, Cpt1b,
Vdac3, Phyh, Maoa, Aldh2, Mpc1, Cmya5, Ndufab1, Atp5f1a

Study: GSE7999
